Organism: Homo sapiens
Source: Harmonizome dataset LINCS L1000 CMAP Signatures of Differentially Expressed Genes for Small Molecules
Set type: small molecule perturbation
Association: gene-small molecule associations by differential expression of gene following small molecule perturbation
Measurement: gene expression by L1000 assay

Increased expression (175):
1060P11.3, ABCC5, ADAM28, ADAMTS5, ADRB2, ANKRD36B, APBA2, APOD, ARG2, ASPN, ASS1, BCL11A, BID, BLNK, BTG2, CCL18, CCL20, CCN2, CD300A, CD44, CD9, CDC25B, CDC50B, CDK19, CEACAM1,
CHN2, CHST2, CLDN8, CLEC2B, COL2A1, COX7A1, CPSF1, CSF1R, CSGALNACT1, CSNK2A2, CXCL8, CYTH1, DDX3Y, DENND1B, DIAPH2, DLK1, DNAJC6, DOCK4, DOCK9, DPP4, DUSP6, EGR1, EGR3, ERBB4, F13A1,
F5, FN1, FOSB, FOXD1, FOXO4, FZD5, G0S2, GAB2, GABBR1, GABRP, GFUS, GOLGA8A, GPNMB, GPR37, GSE1, GUCY1A1, H2BC8, HDAC6, HDAC9, HGF, HLA-DQA1, HLA-DQB1, HMGA2, HMGN4, HSD17B11,
HSD17B2, IDS, IDUA, IL10RA, INSR, IQCE, IRAG2, IRF6, IRS1, KDM5D, KDM7A, KIF5C, KLHL21, KLHL24, LETMD1, LGALS8, LOC399491, LPAR6, MAF, MAFF, MAGEA3, MAGEB2, MAN1A1, MAN2A1, MAPK8IP3,
MED13L, MIR22HG, MMD, MTMR11, MXRA7, N4BP2L1, NINL, NPTX2, NR4A2, NTS, OSBPL3, P2RX4, PCDH9, PDE9A, PDP1, PEG3, PHIP, PHYH, PIK3IP1, PILRB, PLCG2, PNKP, PRKCH, PTGS2, PTN,
PTPRO, RABGAP1L, RAPGEF5, RASA1, RGCC, RGL2, RGS10, RGS17, RGS2, RNASE6, SAT1, SCD5, SCGB2A2, SELENOP, SEMA3C, SERPINF1, SF1, SIK3, SLC38A1, SLC6A8, SNCA, SNHG32, SOD2, SOX4, SPINK1,
ST18, ST6GAL1, STX1A, STXBP2, SULT1C2, SYK, SYNGR3, SYT1, TEX10, TF, TFF1, TNC, TREM1, TRPM4, TRPS1, USP34, UTP14A, VAV3, VCAN, VNN1, XIST, ZDHHC11, ZNF195, ZNF292, ZNF331

Decreased expression (168):
ACTB, AK1, AK2, AK4, AKAP12, AKR1B10, ALDH1A1, ALDH3A1, ALDOA, ANXA6, ASPH, ATP5MC1, BAG2, BCHE, BEX3, BIN1, BNIP3, BST2, C1QA, CALML5, CCND2, CD59, CDC42, CDH2, CEACAM5,
CEACAM6, CFH, CKAP4, CLIC3, CLU, COL5A1, CSRP1, CTBP2, CTSC, CXCL10, CXCL12, CXCL14, CYB5A, CYP4B1, DACH1, DCTPP1, DDIT4, DHCR24, EBP, ECM1, EIF4EBP1, EIF5A, EMP3, ENO1, ERAP2,
FADS1, FAM162A, FBXO21, FDFT1, FGFR2, FKBP14, FLNA, FSTL1, G3BP1, GALE, GAS1, GBP1, GINS2, GNG12, GPM6B, GPX2, GSTM3, GSTP1, GSTT1, H2AZ1, HEG1, HELLS, HLA-B, HMGCS1, HPGD,
HPRT1, HSPB8, IARS1, ID1, IDH1, IFI27, IFI44L, IFIT1, IFITM1, IFITM2, IGFBP2, IGKC, IGL, JCHAIN, JPT1, KCNJ16, KRT13, KRT14, KRT6B, KRT7, L1TD1, LAMC1, LAPTM4B, LGALS3BP, LIMCH1,
LRRC17, LY6D, LYPLA1, MATN2, MB, MLEC, MMP12, MSMO1, MYCBP, NBL1, NEFL, NOTCH2, NR2F2, OAS3, OLFM4, P4HA1, P4HA2, PALLD, PAPSS2, PBK, PBX1, PCLAF, PCNA, PCP4, PDGFRL,
PDLIM2, PEX11A, PGAM1, PGD, PGK1, PHB1, PHGDH, PIR, PLOD2, POLE2, PPIC, PPP1R3C, PRDX1, PSIP1, PSMB8, PSPH, PYCARD, RANBP1, RFC2, RGS1, RPN2, S100A2, S100A4, SCNN1A, SERBP1,
SERPINB3, SFN, SLC16A3, SLPI, SRGN, STAT1, STK10, TACSTD2, TMEM14A, TMEM255A, TMEM47, TMEM97, TRIM16, TSPAN3, TSPAN4, UCHL1, UQCR10, ZDHHC6

Set: BRD-K02708799_GSK-1059615_HS578T_24_h_10_um
